Organism: Homo sapiens
Source: Enrichr library RNAseq Automatic GEO Signatures Human
Set type: genes differentially expressed between conditions of a GEO RNA-seq study

Up-regulated or higher (250):
ABCG2, ABI3BP, AC010970.2, AC027682.1, ADAM19, ADAMTS12, ADAMTS9, AEN, AHR, AKR1B1, AL031664.1, AL161905.1, ALOXE3, AMMECR1, AMPD3, ANKRD13B, ANKRD33B, ANKRD52, ANXA1, ARID5B, ARL4C, ATG2A, ATOSB, ATP13A3, ATP2B4,
ATP6V1G1, B4GALT5, BAK1, BMP2K, BMPER, C1orf122, C1orf198, C6orf132, CAPN15, CBLB, CD55, CELF1, CHMP2B, CHPF, CIRBP, CITED2, CLDND1, COL12A1, COL17A1, COL4A1, CORO1C, CPA4, CPT1A, CRCP, CREB3L3,
CSF2, CSTB, CTD-2207O23.3, CTH, CX3CL1, CYP1B1, DDX60, DEGS1, DFFA, DHX33, DOCK9, DUSP1, DUSP14, DUSP5, E2F7, EHD2, ENTPD7, ENTREP3, EXPH5, FAM222B, FAM50A, FBN1, FBXO32, FERMT2, FHIP1A,
FLNC, FLRT2, FOSL1, FOXJ2, FOXO3, FYN, GLMP, GNPTAB, GPNMB, GPR176, GPRC5A, GPRC5B, GREB1L, HDAC9, HERC5, HGH1, HHIP, HIPK2, HKDC1, HLA-A, HSD17B10, IDS, IFI44, IFIH1, IFIT1,
IFIT2, IFIT3, IGFBP6, IL1R1, IL7R, IMP4, INPP4B, ISG15, ISG20L2, ITGA5, ITGB3, JUND, KLF15, KLHDC3, LDAF1, LEF1, LEPROT, LIF, LIMA1, LSM12, MAPK1IP1L, MARVELD1, MED15, MEIS2, MGST1,
MICALL1, MICB, MIDN, MITF, MLXIP, MRPL4, MSRB3, MTRNR2L4, MTSS2, MUC4, MYPN, NAT10, NEXN, NFATC2, NOLC1, NOTCH2, NPIPB6, NR3C2, NRBP1, NRSN1, NSMF, OASL, OGFRL1, P3H2, PAQR3,
PBX2, PCYOX1L, PDLIM4, PEA15, PEDS1, PIGS, PKIG, PKNOX2, PLAAT3, PLEKHG2, PLEKHJ1, PLEKHM1, PLIN2, PMAIP1, PPARGC1A, PPEF2, PPIF, PPP1R15A, PROCR, PRR14, PRSS23, PTPN21, PTPRR, PVR, PYGO1,
RAB18, RAB8B, RAP2B, RASAL2, RBM47, RBMS3, REEP3, RIMOC1, RIOK3, RIPK2, RNF144B, RNF38, RP11-545J16.1, RPIA, RRP12, RTN4, RUBCN, SAMD12, SAMD9, SAT1, SCG5, SDAD1, SDCBP, SEMA3E, SERPINB2,
SERPINH1, SF1, SH3BP5, SH3RF1, SHISA5, SLC36A1, SLC7A11, SLC7A5, SLX1B, SMYD3, SORBS2, SOWAHC, SRF, ST6GALNAC4, STAT4, STK40, STUM, SUN3, SYT1, TECPR2, TET3, TMBIM1, TMEM170A, TMEM64, TNFAIP3,
TNIK, TP53BP2, TRIB1, TRNP1, TSPAN3, TSPAN7, TTPAL, TUBA1A, TUT1, UBASH3B, UBE2D1, UBE2H, UBE2V1, UBQLN4, VAMP2, WBP2, WIPI1, WNT3, XPO5, ZBTB39, ZC3HAV1, ZFHX3, ZFP36L1, ZNF704, ZNFX1

Down-regulated or lower (250):
H4C8, PTCH2, DDX46, H2BC5, TAF9B, NNMT, PDE4D, ZNF841, MARCKSL1, CCN2, SMIM13, SMARCA1, H2AC18, LRRK1, LRATD2, HNRNPD, CD302, THBS1, CEP97, TGM2, MACF1, ATAD2, CARHSP1, H2AC17, MLEC,
LMAN1, SLC44A3-AS1, KCTD10, MTMR12, TAF9, CSF3, TOP2A, SPDL1, TMEM218, ZBTB44, MGAT4A, KIF20A, H2AC11, FNBP1L, BPTF, SIPA1L1, TNFAIP2, RALBP1, LDLR, RAB31, MRTFB, H1-4, CDC6, ZBTB38, SAA2,
SMURF2, XXBAC-BCX105D18.9, RLIM, SMC4, TMPO, QSER1, KAT6B, RBFOX2, LDHA, EIF4G2, CNTRL, USP34, PPP4R3A, H2BC4, SGPL1, PCBP2, ARSB, GFPT2, FZD1, KATNAL1, CTDNEP1, HSP90AA1, SMC1A, LRIG1, DUSP4,
UFD1, IGFBP4, PODXL, SPATS2L, PPM1F, TFRC, ENC1, GPR180, INSIG1, CENPE, STRADB, RAB1B, KNTC1, H2BC3, RRM2, MIMS2, NEO1, ARHGDIB, SLC20A1, RBPJ, ENPP1, PTPRJ, TNPO3, ASPM, PMEPA1,
HHLA1, H2AC14, NUSAP1, H2AC6, STARD7, COL13A1, GDF11, CCSAP, C6orf62, AGO4, HLTF, H1-2, LAMA5, NUCB2, LRRC37A4P, NDUFS2, KIF14, BLTP3A, ANXA2, DIP2B, PCSK5, GABRP, SLC39A10, KRT81, PLAU,
PKM, H2AC12, CENPF, H2BC11, CEP43, PTMA, TRIB2, PHF10, MCM6, PJA2, ITGB4, HNRNPA3, DHFR, INHBA, GOLT1B, NUP58, E2F8, MAGED1, HS2ST1, RP11-468E2.2, NRP1, ATP8B3, B3GNT5, CDK5RAP2, NOL11,
RAD21, SERTAD4, POU2F2, SEPHS1, GPAT3, RPLP0, PARVA, CKAP2L, PIKFYVE, VPS54, CHD3, RASA1, SUZ12, ESYT2, SLCO4A1, NIN, OGA, CIT, RP4-539M6.19, BTG3, HMGB3, ANKRD12, ANKRD20A4P, G0S2, VEGFA,
SSX2IP, HYCC1, PDHB, TXNIP, IL11, PTEN, HNRNPUL2, UTP14C, ZBED6, DYNC1I2, NT5E, CLGN, H2AC20, CCNI, ETS1, CENPI, DDIT4, UBE2V2, SREBF1, RFX5, PRDX5, PARD6B, PTPRS, CDKN3, NQO1,
ARHGEF9, NMD3, LBR, DUSP6, TYMS, HBEGF, NEK2, H2AC4, EZH2, RASGRF1, PPP1R12A, MKI67, UGDH, HMGN2, SCN5A, AKAP9, MAPK6, TP53I11, NSF, CHML, H1-0, ECE1, ANXA6, SSB, S100A6,
ANKRD13C, CALB1, LANCL1, MED14, TMSB4X, AFAP1, MOCS2, H3C2, H4C3, U2AF2, FUBP1, SAPCD2, MICAL2, TOP2B, IFT172, NCAPD3, KRT18, MINDY2, SPAG5, LAPTM5, RFC4, CD274, ARHGAP19, DYNC1LI2, H2AC13

Set: Rc Cleavage Ufd1 Nt5E GSE130564 1
Study: GSE130564
